Organism: Homo sapiens
Source: Harmonizome dataset LINCS L1000 CMAP Chemical Perturbation Consensus Signatures
Set type: small molecule perturbation
Association: gene-small molecule associations by differential expression of gene following small molecule perturbation
Measurement: gene expression by L1000 assay

Increased expression (234):
RIMBP2, SYPL1, EFCAB14, CDH2, KCNN2, CAMK2N1, EDEM3, CHGA, TCAF1, SLC18A1, SEC61G, KHDC4, GCH1, PRKCA, TDG, HAND2-AS1, UTP3, NEK7, CLCN5, AHI1, CYP3A5, PHOX2B, CCDC90B, PHF21A, SNHG14,
DNTT, THBS1, ARHGAP26, PAPPA, SGCG, CREBL2, MFAP3, ADD3, RPS26, DIAPH2, TLE4, SLC35A5, PEG3, TAF4, PPP1R12A, CHIC2, CUL4B, GBE1, WSB2, WASL, DCK, NUDT11, LARP4, MRS2, MNT,
EPS15, MID1IP1, FH, PCNP, TRIM27, DOK5, NAP1L1, RPS19, HIGD2A, EIF3M, RTF2, NR0B1, TXNRD1, TRIT1, DACT1, LGR4, ULK1, RAP1GAP2, ZMYM6, DAAM1, RBL2, CHGB, HIF1A, OSBPL11, DICER1,
WNT2, ARIH1, ZNF3, CLIC4, CSGALNACT2, FGB, RECK, DDC, ATP2B4, ALG13, ARPC5, KIFBP, TAF7, GAS1, CNTN1, GRAMD2B, NELFE, SCG5, HEPH, C14orf132, SEC23IP, TERF2IP, GPBP1L1, ATP10D, C6orf62,
HLTF, APBB1IP, MTCH1, RBM47, GABRB3, L1TD1, DBH, ADA, SH2D1A, NPTXR, NDUFB4, ZDHHC17, IFRD1, DR1, ASCC3, EIF3F, ZNF140, APAF1, ASF1A, GRSF1, RNF11, B4GALT4, PTPN2, GREM1, IBTK,
CMTR1, SLC25A46, TMEM47, LMBRD1, CCNI, ATP6V1B2, KHDRBS3, NANOG, CNOT8, HILPDA, CHST1, ADM, TSLIG3A, TAF5L, DPYSL4, USH1C, HOXC6, APOL2, RPAP3, GLUD1, IQCB1, BIK, COLEC11, CDYL, PAWR,
THBS2, SLC4A1AP, EXOC2, MKKS, TDP2, CHTOP, LRRC2, GPR22, PPFIBP1, GATA4, AKAP9, ANKS1B, TBC1D2B, NAALAD2, CTNNA2, MMUT, MXI1, RFC5, RASSF2, PSG3, PNRC1, SERPINA5, MGST3, PDE4DIP, RPL19,
CD2AP, CD200, TIPRL, TSPYL5, NOL4, LMCD1, UBR2, RAB3B, DMXL2, NAP1L3, UIMC1, BICD1, GPR183, GGPS1, SAMD9, RGS4, GARRE1, SERPINI2, DOP1A, ECM2, RNF114, FUBP1, RAB21, CXCL12, IGFBP5,
RACK1, RBM8A, SRD5A1, LUC7L2, GOLPH3L, GOLGA4, UNC13A, LARP6, SAFB2, BEX1, CAND1, RPL28, BCL10, LBH, NPY, CNOT6, PLEKHO1, FCHO1, FBXW11, SLC30A9, BACE1, PSG5, SATB1, HELZ, SNX19,
SCAMP1, NEK4, CPEB1, MACO1, SMNDC1, SMC3, MAP9, ZBTB3, IL15

Decreased expression (387):
PDE1B, PRMT8, PYCR1, NEDD4L, SCNN1B, MEOX2, EN2, SEMA4F, TBX4, SCTR, JAG2, FN3K, RAMP3, AMBN, RHOBTB2, ADAMTS3, VWA7, EFS, DENND1A, KLK12, GPR31, ICOSLG, GRM1, PYGO1, NENF,
YWHAH-AS1, CADM3-AS1, KCNC1, CHST10, FAT2, FSTL4, SAA3P, E2F4, GLCE, PRLH, B4GALNT1, SLC22A14, CEACAM4, ATP1A2, ANO2, VWF, MGAT5, GAD1, GPR12, PGC, FAM168B, ATP2B3, DKK4, FOXN1, FZD8,
MCTP1, GBX1, SCGB1A1, ACTL8, CEND1, PCDHB1, WIF1, TSPAN32, PHACTR4, FAM110D, KIAA1614, KRT17, SLC6A12, JMJD7, DSCR4, MSRA, APBA1, CNTN2, PIEZO2, ILF3, GFOD1, OR2F2, GATA1, CYTL1, CD74,
KIR3DL1, ECE2, TRAF2, PAX1, S1PR2, MAN1B1, TNFRSF25, SCN1B, AVP, PVT1, HRH3, MTSS1, RASGRF1, CADM3, ACSF2, HAPLN2, NKX2-5, S1PR5, BCL7C, CALML3, UPK2, UGGT1, KCNIP2, MAP3K19, GPR135,
FOXC2, CENPX, SULT2B1, DNAAF8, H2BC13, TPSD1, TSN, DRD2, CRYM, SLCO2A1, PCGF1, FAM90A1, ST3GAL2, ENTPD6, C5AR2, SHB, ENTR1, MTNR1B, ZNF771, KCNAB1, KRT31, CD9, SEMA7A, SPTBN4, HSF4,
SHBG, GALR3, BMP5, ELN, GPR161, HYAL2, PCDH7, TPSAB1, MTHFR, SLC9A5, PKD2L1, ICAM4, RNF208, ANKRD34C, TMPRSS6, SLC12A4, ACR, ADM2, TIMM22, ZIC4, ABHD14A, HPN, EDN3, SLC25A42, GRIN1,
SCNN1D, ZDHHC18, DIXDC1, PDE4C, SCARA3, LFNG, ZNF385D, KCNJ3, B3GNT4, NEUROG3, HDC, THNSL2, ASPSCR1, QPCTL, GFRA3, NUBP2, AVPR1B, TRHR, CCDC57, TMEM121, SUSD5, FBXO2, TMEM35A, ARHGEF15, SOD3,
CHAD, CCDC71, CHIA, SFTPD, KCNAB3, TP73, FGF3, AQP7, FAM124B, KSR1, NKX2-1, GRM4, WSCD2, ANGPT4, MARCO, MAML3, CABP2, ITGA10, ROS1, SLC16A3, DGCR5, MAPK4, CCNJ, HABP4, RPL13P5,
CRYBB3, BMP6, SPRR3, FEZ1, TNFSF11, NTN1, WFDC2, HHLA1, PAK6, C11orf21, SPAM1, ARSB, KLK13, GNB3, FNDC8, LRTM1, CLBA1, CRNN, CRLF1, NINJ2, CA5A, TP53AIP1, LINC03124, BTNL3, SFN,
TGFA, KIR3DL3, HSPG2, MTOR, IFNW1, TACSTD2, REXO4, KIFC3, MPIG6B, NEUROD4, SLC5A2, CRTAM, NXPH3, SPARCL1, NUP188, ZNF702P, PDCD1, FOXF2, SPIN2A, TMEM59L, KCNJ9, FOXK2, GABRA6, TPSG1, TNR,
EMCN, NOS1, SLC26A10P, CABP5, CDR1, LIM2, TRH, TDRKH, PCDHGA9, CACNA2D2, KCTD17, RABEPK, KAZALD1, TSPAN9, TRPM6, ICAM5, PPL, KAZN, SOX5, VPS11, FBXL18, S100A2, COL9A1, SLC6A3, SCUBE2,
KRT33A, GJC2, CAPN11, GIPR, DUOX1, FRMD4A, NUFIP1, KRT33B, FOXL1, SIRT7, EXPH5, TSKS, HLA-DPA1, TAS2R7, ATXN8OS, LGI2, RXFP3, PHLDB1, SRCAP, CCDC25, IL18BP, MYH7B, MYCNOS, ACAT2, PRRX2,
ROCK2, PRSS22, ARHGEF16, SLC6A13, CST5, GRIK5, FOXD2, ECH1, PLA2G10, TAFAZZIN, FAM76A, NT5M, DDX1, HMX1, FOXD3, RECQL5, TSSK1B, ADGRG6, SLC2A4, NMT2, EVA1B, CDKL5, ADGRL3, CNDP2, RRP1,
ECHDC3, CD27, KANSL3, ADAM11, SSTR2, NFKBIA, KRT83, KRT37, SGCA, TSPO, KCNA2, FANCC, SH3GL1, RNF216, ATAD3A, ADGRA3, AKAP5, SFTPA2, PDE7B, SHH, PPP1R26, SULT1B1, WDR45B, PLCH2, NCK2,
LHX5, BARX1, ARHGEF11, MRPS30, SCN2B, LYL1, PGM5, MKS1, PFDN2, KRT15, PCDHA10, ZNF324B, LYZ, TNFSF15, DCHS2, CD8B, AFF2, SLC38A12, SFTPB, KCND3, H4C7, NR2F6, MIA, PRPF4, ANOS1,
KCNJ12, TSPAN1, NAA80, DAB1, WNT5B, GABRD, OBSCN, CFAP46, NHLH1, MUTYH, PLEKHH3, KLK14

Gene set: BRD-K17367110
